# tropine-6264

Organism: Homo sapiens
Source: Harmonizome dataset CMAP Signatures of Differentially Expressed Genes for Small Molecules
Set type: small molecule perturbation
Association: gene-small molecule associations by differential expression of gene following small molecule perturbation
Measurement: gene expression by microarray

Increased expression (99):
ABCB9, ACADSB, ACVR1B, ARHGAP4, ATG16L1, ATG3, AVL9, BMP4, CALHM2, CAMK2B, CBL, CBX8, CD79B, CDH5, CDKAL1, COL6A1, COPS7B, DAPK3, DGAT1, EPS8L1, FRMD4B, GNL3LP1, GON4L, GRIP2, HLA-DOA,
HNRNPU, HS2ST1, IDI2-AS1, IDS, IGHM, IKBKE, IL22, IL4R, KATNB1, KCNF1, KCNIP1, KIR2DS1, KLHL24, KREMEN2, KSR1, LINC00115, LMBR1L, MAP2K2, MAP3K5, MAPK7, MCOLN3, MED6, MST1L, MYL5, NF2,
NT5E, NUMA1, OAS2, OGFR, ONECUT2, PDLIM7, PENK, PIGC, PITPNM1, PLA2G3, PLPPR2, PLTP, PLXNA1, PPIL2, PTGIS, PTPN11, QKI, RBM19, REL, RFXAP, RPS6KA2, SAFB2, SCN11A, SEMA3B, SEMA4A,
SLC12A4, SLC25A16, SLC34A1, SLC7A8, SORBS1, SP100, SPPL2B, STAG3, STK38L, TBX6, TJAP1, TRAK1, TRIM29, TRIM5, TRPC1, TSC22D3, UBE3A, VAC14, VAX2, VHL, WDR25, WDTC1, ZFP30, ZNF675

Decreased expression (97):
SECISBP2, NOL6, PSME3IP1, CHMP7, SNAI2, TBL1XR1, MATCAP2, AUH, SLC16A2, CCDC88C, ZFHX3, PROCR, CPSF7, CAPN15, ZNF226, CYBA, ZC3H3, PPP1R3C, DDX54, REEP4, CBX4, TCTA, EHHADH, TTC23, HS1BP3,
PARD6A, FBXL4, PPIP5K2, EXOC5, PCOLCE2, CRYL1, ZNF271P, SGTA, HOOK1, TAF1A, KIF14, ZNF205, IRF6, ABHD4, CTNNBIP1, MED15, ITPKC, COBL, ZNF623, DBR1, RNF25, TSPAN1, SEC61A2, DDX31, CDR2L,
EIF2AK2, VPS33A, DNAJB2, SLC20A2, RETSAT, ASH1L, SLC66A2, CDK3, POLH, DNM1, FBXW12, MED22, TMOD3, PAFAH1B2, ZNF7, LYPLA2P1, GRAMD4, ASB7, NOC2L, TM7SF3, DOCK1, THYN1, CFD, RPL23AP7, BCAR3,
ALG12, TRAPPC13, HYOU1, NPIPB15, L2HGDH, EDEM1, ROBO1, FPGS, MAPK12, FAM222B, FANCF, TMA16, SUSD6, CWF19L1, MOGS, ANKRD28, OSGEPL1, DNMBP, KIZ, AGO1, KATNIP, FBXO46
